Set: CRCGN017_MCF10A.WT.HP_24H:K10
Species: Homo sapiens
Database: Harmonizome dataset Carcinogenome Chemical Perturbation Carcinogenicity Signatures
Description: wortmannin 10.0 um perturbation at 24 h in MCF10A.WT.HP (Carcinogenome)
Set type: small molecule perturbation
Association: gene-small molecule perturbation associations by differential expression of gene following small molecule perturbation
Measurement: gene expression by L1000 assay

Increased expression (1000):
PTGS2 FHL2 DENND2D VAT1 LRP10 GHR NFATC4 FOXO4 PTK2B TIMP2 ST6GALNAC2 WDTC1 UBQLN2 CCNA1 FAT1 DOCK1 ELF4 NIPAL2 POLD4 CAMLG TMEM265 ZNF768 SPATA2L QARS1 RNF44
GAA PHKA2 NOTCH1 KLF7 TMEM94 SPAG4 SQOR LETMD1 ZNF446 THBS3 TNS4 KIAA0040 ELMO3 IRS1 IL17RA RGL2 BLCAP WDR19 ACLY STX4 CALCOCO1 GRB10 KLHDC2 TACR2 RLIM
EIF4A2 EML3 APBB2 PPP1R13L VPS51 FBRS CREG1 PABPC3 PYCARD KCTD17 IRX4 EVC METRN HSD17B11 KATNIP PCBP3 BNC1 NPDC1 IRF6 PIGV ADRA2C DGKA TPPP3 SPINT1 TBX2
METTL25B ARL4D NFATC1 MARK4 BDKRB2 ASIC1 RNPEPL1 IGBP1 ZFP36L2 MAP3K12 SMPDL3A ZNF354A IRF2BP1 CTF1 HDAC7 ZBTB48 CEBPD PABPC4 ACAD10 PHKG2 BICRA TRIM8 IDUA TSNAXIP1 PHOX2B
GEMIN8 DKK3 ETHE1 ZMYND10 SYT17 GPR137 UBE2L6 ADIRF CDIPT RALGDS ZC3H12A COL18A1 EHD2 DIAPH2 PTGIS NOP53 LIMS2 BBOF1 DNAJC4 FBXW4 LOC122539214 EIF3L IGFALS MNT ORAI3
TGFB1I1 CXCR5 RNF123 TMEM53 UNC5B RELB ZNF688 OSMR COL17A1 SLC16A2 BAG6 MEGF8 CCT6B PLXNA1 NFKBIL1 BCORL1 CDCP1 WNT7A TCF7 MAFG HECTD3 CNRIP1 ST6GAL1 MVP FXYD3
REEP2 MAP3K10 PIK3IP1 VPS9D1 NPFFR1 EFNB3 KLHL24 SPI1 TMEM59 SREBF2 DNAAF11 DENND2A SFXN3 DRC3 NDST1 GDI1 PLCD1 IL1RAPL2 ANXA8L1 R3HDM4 FOXJ1 PAMR1 ANO10 TTLL3 SLC35E2B
CTDSP1 NXPH3 TMEM43 MYH9 TCFL5 CYP4F12 AGO4 GPR162 MCC ITGB4 PLD2 ABCC1 CHST15 TMEM231 ECH1 PRR14 DLK2 CACFD1 JAG1 EFHC1 ADAP1 APBB1 ATG9A KDM6B SLC35A1
MISP KEL EIF2S3 TBKBP1 SLC1A5 TEAD3 ZNF665 HS1BP3 CD74 GIT1 IL7 GNL2 BIK APBA2 CNN1 LOC127933115 NT5DC3 PPP2R5B BRME1 MEGF6 STC1 FUZ SPEF1 ARHGEF28 GJB5
PLXNB1 MFAP5 PSKH1 DMWD GLUL MAP2K5 PARP6 FBLN1 NT5E PTCRA FBXO31 MSI1 PIEZO1 TIAM1 TMPRSS6 CCDC81 TRAPPC6A CEP104 PLVAP RNF113A PPOX GRAMD4 SARM1 CFB ARID5A
SSBP3 AHNAK HOXA3 PARP16 GSTT4 XRCC1 CACNA1F ASIC4 RAB17 BBC3 RIN1 ARID5B TAPBP TKFC SLC8B1 LAMA5 EPAS1 CDH22 SHC2 DNALI1 GNL1 ELAVL3 ABCG1 PRKACG PITPNM1
PNPLA2 TOM1L2 HNRNPC CNPPD1 SETD1A MAN2B2 SPATA20 ZBTB22 SNED1 FBLN2 SDK2 CCN5 CCNL2 INSR GRIN2A DNAI4 ARVCF UFC1 MZF1 RGS14 ENGASE RARG RUSC2 LIMD2 ABCA7
PNPLA3 B4GALT2 CUL7 DNAI1 TBC1D17 GM2A SQSTM1 STXBP2 AMN MEAF6 SLC7A10 HGSNAT ALDH5A1 ZNF358 PER2 JHY DNAH3 HDAC5 HMX1 GPR161 LRRTM2 SLC29A3 KREMEN2 RBP3 BPIFA1
DNAH9 TNIP1 CLASRP SERGEF SLC30A1 RHOBTB2 ELL3 RNF39 INHA TUT1 LMBR1 WHRN NALF2 PPP1R10 DELE1 ZNF862 PLP2 LOC102724428 GRN ANGPT2 MGAT4B HIVEP2 SLC12A4 SLC25A14 LPCAT4
CELSR3 MAF SVEP1 TAAR5 ORAI2 MMAB MOGAT3 ARSA PCDH1 RABEP2 PLEKHM2 ESRRA HTR6 ALS2CL VEGFB MRNIP APH1B PCNX2 TNK1 CLBA1 SEMA3C ICA1 LRRK1 PLCH2 MAFF
PROP1 MINK1 ERVMER34-1 CCL14 SLC5A5 CHRNB2 LAMC2 TBC1D22A PIGZ BCAM COL5A3 CFAP45 ARHGAP1 TRAK1 OR3A3 CTSA DUSP10 DNAJC12 RAB3D EIF4B JAG2 TDRD12 SSH3 IQCC ACBD4
CYBRD1 SEMA3F PTPRU MXRA5 CLSTN3 ITGAL ZNF281 CYTH1 MST1R MPG SIPA1L3 IQSEC2 MYO9A CLN3 CCDC57 DOC2B ZCWPW1 NECAB2 SLC2A9 ZRSR2 TGM5 HAND2 PNPLA4 RAB9A IL36R
ANXA4 TMEM212 CPZ GRID1 BCL6 PGLYRP4 GRINA OTOR GJA8 RNF19A RFX2 UGDH ADAMTS2 CHRNA3 CSNK1E FMOD VPS13B LZTR1 GPR153 ROM1 HEBP1 MAPKBP1 AGAP2 TAOK2 ZFPM1
MAPK3 REM1 TFAP4 MMP24OS SLC6A11 WNT16 SLC6A3 ERBB2 ACOX2 OCEL1 ARHGEF4 SH3BP5 SLC39A2 CNPY4 LY6G6F-LY6G6D WDR11 TGFA PEX5 PRELP METTL8 CSF3 DLEC1 KLF4 HECTD4 ITPKC
CHKB ZHX3 MOCS1 LMTK1 HPS1 TRIB1 CCDC170 COL7A1 SPG11 RAI2 MOK SLC1A2 TBX4 GNB5 CSNK1G2 SLC12A7 OPTN SLC12A9 CIDEB RSL1D1 ABCA2 H2BC6 AMT UBXN7 INHBB
TNFRSF6B OR1F1 TSHZ2 PARP3 PACS1 NLGN3 NEK11 PDE1B VDR TNFRSF14 POMGNT1 CRX CD5 TAS2R1 POC1B-GALNT4 MOSPD3 SLCO2A1 WNT5B SGSM2 SPSB1 CPLX3 SQLE JCAD GPR87 ARAP1
RASL11B MYC DENND5B B3GALT4 RAMP2 NPIPB5 CD209 PGLS ZKSCAN3 SPSB3 FRAT1 RIPK1 VPS11 CSPP1 NDRG1 TXNRD1 SH2B2 PXDC1 ELL GBP2 F5 ATG10 FOXH1 PITPNC1 ASB1
FAM246A CYP24A1 KRT83 CYB5R3 CHPF VASH1 DNAJB2 MAVS CD248 RCE1 FGF6 RIPOR1 PGAP3 FOSB CST4 BAIAP2 TMEM59L SMIM29 ITIH5 PRR7 IL1R1 CHRNA2 SLC4A3 R3HDM2 RPGR
WDR13 DRC4 GSDMB ZFHX3 CACNG4 KHDRBS2 POLL TOP6BL ZBBX DNAH2 DBH SLC16A5 ABCA5 NKAIN1 PDK4 LDLRAD4 PLPPR4 ZNF669 KRT85 TAF5L SLC6A13 LEPROT PEX6 STAP2 REC8
GRAMD1C PODNL1 NEUROG1 H2AC25 INPP1 CARD10 PPCS TXNL4B SH2D3A DNAI2 TP53I11 MMP17 CDK5R1 SLC5A2 CYP26A1 UNC45A ZNF219 GJD3 FAM110D CELF3 MUC13 ZNF286A EIF2D S100A14 PPIL6
LOC124906280 GATAD1 GRB7 EFCAB6 SH3BP4 TMEM40 ZYX SUGCT CYB5R5 TUFT1 SLC38A1 HRH2 FAM53B SLC6A9 SRCAP CST1 PHF7 FAXDC2 TGFB1 TNXB PADI1 ADGRG1 ACAN DST CCDC71
CLDN5 CLDN1 CAMKV CIRSR ITGA2 ALDH3B1 ZBTB7A UBXN1 CFAP410 SPEG OSGIN1 SLIT3 PTK2 RUSF1 INF2 PDGFRB CLCN6 GSTA3 SMAD3 CEBPA KCTD15 PGM5 SLC31A2 ROBO3 GP2
ACVR2B SPTBN4 KCNMA1 ADORA2B MAB21L1 CCL27 CDON KIAA0930 PTPRF SNX6 MAN2C1 PIEZO2 RENBP PRKRIP1 HSD17B14 DBN1 CCDC9 CTSB BICDL1 LYVE1 SV2A TANC2 CAMSAP2 UNC93B1 ANGPTL2
GJB3 CTLA4 GDF7 PINLYP CCDC6 SNAI2 ERBIN BRD4 TAFAZZIN KLK1 FOLR3 LMF2 ADARB1 CNTN2 SZT2 SNAI1 IP6K1 TCP10L PROS1 CACNG2 MPPED1 TNFAIP1 CYP51A1 SYN3 AMBN
PPP1R14D AMIGO2 POLI DMPK TMEM127 WNT10B STARD3 MAOA SULF1 GPR3 EFNA1 HOXC13 KIAA1614 AHNAK2 PLXNB2 SDC4 PTPN9 NRIP2 AXIN1 FKBP8 RIMBP2 ZFYVE9 CSNK1G3 SCN2B GFRA4
GAS6 RIPK4 SCNN1B AOX1 H6PD CEMP1 NPIPB4 APOM PRICKLE3 KCNK10 SMPD3 SETBP1 SEMA5A UPK1B MMP14 IFNGR2 APOL1 SYT13 CRTC1 MUC5AC JUP ZFAND3 CORT GNAO1 TRIM29
IRS2 TRAF4 MYL10 KRT32 CBFA2T3 TSPAN4 IFFO1 AMHR2 ADAMTS13 CSDC2 WDR55 IVNS1ABP SYNE2 HLX PUM1 PNMA3 INO80B FBXL12 SPMAP2 LMBR1L GTF2IRD2B CCDC40 GFOD1 TSGA10 PDLIM1
THSD4 GNG4 PACRG PDPN ITGB6 RNF208 SLC38A2 ZNF778 CD82 ATOSB SEC14L1 GDPD3 PBLD ITGAV RRAGB MOGAT1 LMOD1 SLC10A3 RING1 CYP27B1 MAGI1 ZNF629 KRT6A IGF1R PLA2G6
CHRFAM7A ENTPD2 CCDC87 PINK1 KCNF1 GRPR SIRT2 MAPK11 DPP6 RBM41 FAN1 DHCR24 VPS39 DPF1 DYNC2H1 NENF PSPN PPP2R2D EIF3CL PBXIP1 BSDC1 RELA G6PC2 TRPM6 DNAAF8
FGFR4 AKR1A1 N4BP3 ABCB7 EIF3A PLEKHF1 TBC1D1 PDGFA CA5B EFNA5 EML2 MFGE8 DCHS1 SEMA3G MUS81 ALX3 ATP2A2 CELA3B FAM3A C1R CBX7 TPST2 FURIN SPIN2B TAB1
RNF122 SIK2 SH2D3C STX5 CZIB SHARPIN SLCO3A1 MANBA DALRD3 SLITRK3 SHISAL1 KCNJ5 SMIM40 GJC2 RND1 TRMT61A LRRC32 EPS8L3 IFT38 SYP KCNB1 SPG7 TCTN1 USP3 SLC26A6
EPS8 TACC2 SLC25A1 GTF2I DLX6 GLI3 PDCD4 CALHM2 LOC124904942 PDGFD CLMN NYNRIN EIF4EBP2 JOSD1 POU2F2 TSC1 PAOX PTPN14 ZNF646 ZC2HC1A CAPN10 ATXN2L LOC100652777 NPR1 NINL
CSP2 GABARAPL2 MXD4 SRRM2 PPL SIRT5 CDHR1 PRSS50 DDR1 THSD1 FUT4 MAT2A GRAMD2B INPP5K SNX13 CUTA DNASE1L1 DYRK1B SWAP70 CHP2 DUSP7 ZIM2 UPK2 PLCB1 PLEKHA1
TMEM63A CTRC CATSPERH MUTYH TGM4 ANKMY1 PHF1 RAB43 ERMAP GDAP1L1 PLK3 THRA CTIF FRMD1 FKBP9 YIF1B TCIRG1 CTRB2 ADTRP RPL10L BBLN POMT1 ACD PHOX2A PTMS
OR1D2 MMP28 HSF2BP CTDSPL SNX15 XKR8 HPCAL4 RUNX1 TICAM1 COL21A1 KRTAP5-3 ACSL5 CIAO3 DLGAP4 EXOC3 WRNIP1 DGCR2 IFT22 NISCH UBTD1 GID4 CA12 CORO2A MYBPC3 ZNF783

Decreased expression (642):
CDC20, UBE2C, EZH2, CDK1, PSRC1, UQCR10, CDC45, PCNA, KIF20A, CCNA2, POLE2, KIF14, STMN1, CCNB2, PLK1, TOP2A, NUP93, TTK, SUV39H1, MYBL2, MCM10, SLC35B1, AURKB, PCCB, AURKA,
HJURP, EXO1, GINS2, CDC6, PARP2, ASF1B, SPDL1, CDCA8, KIF4A, ASPM, CENPA, DEPDC1, NCAPG2, SPC25, NCAPH, SPAG5, PBK, VRK1, RFC3, CEP55, BIRC5, CCNB1, ZWINT, CD320, HMMR,
PUF60, DLGAP5, SKA1, ERCC6L, MCM3, KIF18A, NEIL3, DTL, UCHL5, CDCA3, MAD2L1, SNRNP25, KIF15, CENPE, SMC4, CENPN, FOXM1, PRC1, EXOSC8, PARPBP, SDHB, CENPU, NUSAP1, HSPA8, KIF11,
CDK2, SHCBP1, CDKN3, CYCS, TPX2, FIRRM, FEN1, NEK2, PIMREG, TACC3, TK1, DNAJC9, NDC80, PSMD2, BRCA1, STUB1, CHEK1, OXCT1, DCK, BORA, POLA2, MRPL19, POLK, BARD1, POLR3K,
ISOC1, YKT6, PSMG1, GTF2A2, NLRP2B, RRM2, HMG20B, DTYMK, TRIP13, C1QBP, DSN1, FANCI, TIPIN, FBXO5, UBR7, NUP205, MELK, DHRS7, CSE1L, TRMT5, TROAP, CENPS-CORT, ATF5, GALE, CKS1B,
CCNF, GINS1, CETN3, TEFM, PSMC1, GINS3, PEX3, POLR2K, COQ3, CDC25C, ASF1A, MNAT1, ZWILCH, MCM5, TXNDC9, OIP5, CENPI, KIF18B, NCAPG, MKI67, TMPO, CEP76, RPP30, LBR, PTTG1,
RACGAP1, POLR1A, DBF4, KIF23, SELENOT, GOLT1B, GPN3, NDUFB6, ANP32E, PSMC4, ZDHHC6, MIS18A, UFM1, CKS2, PSMD1, MYCBP, FXN, PCMT1, PSMD14, CCT5, VBP1, ECD, RMI1, POP5, ATAD2,
LSM5, GEMIN2, PSMC3IP, CSTF2, HMGB2, ORC6, GINS4, SLC4A1AP, COQ2, COMMD10, UBE2S, MRPL39, RNASE7, RAD51AP1, CCNC, PSMB6, HSPA14, GIN1, TP53RK, DHX29, ATP1B1, DNA2, PLK4, ABHD10, RRM1,
BOLA1, RPA3, CKAP2, LSM4, H2AZ1, CIAPIN1, CSTF1, CCP110, STIL, GTSE1, PSMA3, CHEK2, MOCS2, HAT1, NUP88, NUP133, PPIE, PARP1, TMEM106C, TMX2, DONSON, CLOCK, TUBA3C, EBNA1BP2, MRPL12,
GPN1, HEATR3, CYREN, MCM6, SEPHS1, LMNB1, MKLN1, FOCAD, MLLT11, CHAF1B, DHFR, SRSF3, MRPS7, NCAPD3, WDHD1, PDIA6, GMPPB, ENOPH1, PDSS1, DERL2, NME1, TOMM34, B4GAT1, EXOSC9, BUB1,
ZMYM1, NUDT15, ELAVL1, ITGAE, USP39, CBR3, SKIC8, CCT7, ANXA7, SUCLA2, CENPM, PAXIP1, TDP1, LOC128966597, PGAM4, LRIG3, TIMELESS, ITGB3BP, RAD51C, RFC5, RBL1, NDUFB3, PFAS, DDX39A, KPNA2,
GTF2E2, H2AX, TUBA3E, RAB33B, TMEM208, PSMD8, MRPL46, PREB, TUBG1, COX17, HERC5, CENPX, RUVBL1, TRAPPC4, CHRNA5, CHAF1A, XPO1, PSIP1, PRPF4, RBM14-RBM4, HMGB1, DCLRE1A, MCM7, HMGN2, RNPS1,
NUP43, RPN1, DSCC1, MRPL17, MAPK13, LSM3, USP1, TEDC2, TCP1, RBM28, ARHGAP19, DDX46, ALG9, MRPS16, BLM, IARS1, ADI1, NDUFA7, ZNF274, SLIRP, HACD3, CMC2, PTS, TBP, GYG1,
NUP37, RFWD3, DNMT3B, KIN, ARPC5, MYDGF, POLR3G, APOBEC3A_B, POLD1, SNRPC, NDUFB2, GET1, MRPS34, COIL, SF3B5, ATP5MC1, ERH, BID, VDAC3, TMEM109, CCT4, RPAP3, TEX30, DNM1L, NEMP1,
NUP85, ZNF83, NUBP2, MRPL35, LANCL2, EMC8, AUNIP, SNRPB, TRDMT1, ANAPC10, NDUFAF3, POLE3, RFC2, PSMB3, TIMM10, PPID, MLEC, METTL18, MTERF3, ATP6V1B2, TSEN2, RYR1, GADD45GIP1, CDC23, MTHFD2,
SNRPD2, KAT7, YME1L1, PSMC6, KIF20B, EED, LAGE3, GGCT, TPM3, SNRPA1, MKKS, SAR1B, ZNF200, MPHOSPH9, CENPQ, HIF1A, EMC9, GLRX2, TCERG1, MYOZ1, RFC4, GEMIN6, CNOT7, ARHGAP11A, RBM23,
GGH, PALS2, MRPL16, NRIP3, SNRPG, ANAPC15, NDC1, NAE1, UBE2V2, TUBA1B, FANCG, SRMS, MIS12, SLN, ARPC1A, PSMA2, DDIT4, TSLIG3A, UBE2M, SCYL3, NUP62, PMF1-BGLAP, TMEM38B, RAN, BUD23,
CHTOP, UQCRFS1, NAT10, BNIP1, HAX1, CRLF3, SRSF2, DCPS, ALG8, GATB, RGS2, TUBD1, TRA2B, XRCC6, DHRS11, MED21, RAD54B, ABCE1, TIMM8B, TIGAR, AIMP1, GYS1, TTI2, UBXN8, OSGEP,
VTA1, ICAM2, ATG3, MLH3, AARS1, PPP2R3C, OXSM, IBTK, DCTN6, ITGB1BP1, RPAIN, RINT1, S100B, LRIG1, ELP5, MRTO4, PLS1, BUB1B, CUTC, MDH1, PSMD13, MRPL30, TPK1, WASHC4, CACYBP,
LRRC20, ENY2, CRYAB, TFG, COMMD9, ASCC3, SACS, ECT2, MSTO1, PSMD12, DPM2, SRBD1, PROSER1, MRPS35, TMEM126B, PPP2R2A, PLP1, MAK16, NAV3, SNX17, TRIM68, JPT1, MCUR1, CENPF, COPS3,
KANSL1, PIGF, PSMA1, SEC61A1, OXR1, TIMM23, CLPP, USP14, NAA35, TUBB4B, RAD54L, MAPKAP1, XYLT2, TMX1, RGS1, CDCA4, PFN2, APOO, MRPL58, NDUFAB1, ADGRG2, SNRPN, TMCO1, TUBA1C, MLANA,
EIF5, SLC25A11, MCM4, MRPL48, SGCG, MICU2, COPS4, MRPL15, MANF, ACTR6, FASTKD3, GNPDA1, CASP8AP2, TMEM11, HDAC2, CGRRF1, DPAGT1, CAAP1, PSME2, SEMA4D, NFU1, ATP6V0B, PRPF18, CDC7, AHSA1,
CDC123, TMSB4X, FKBP3, FASTKD5, KIFC1, YEATS4, NDUFA8, PRPF31, UMPS, NAA16, ETV1, PDE3B, COX6A2, SNRNP27, ATG5, MIA, MYOT, BRD7, HOXB7, AKT1, IFI44L, SNRNP40, SEC61B, MDC1, RPL26L1,
ATP5F1C, KIAA0586, GDF15, SETMAR, MRPL9, ARMC1, BANF1, SLC25A46, DGUOK, GET3, PPCDC, KCTD9, PSMC2, IFIT1, SIVA1, FTL, HSD17B12, POLR2D, EIF2B3, FABP5, PFDN1, SIX1, MED27, TSPAN3, GFPT1,
HAUS7, USP13, SUZ12, SPCS3, SNX7, TAF7, MRPL42, TASOR2, ZBTB24, KIF22, MCRS1, THOP1, CA3, PSMC3, KATNA1, RPP25, NSF, PSMD6, HSPA1A, SAP30, LIPT1, LSM8, MLH1, CMTM6, XPO7,
MKRN2, MRPS14, CITED1, DNMT1, POLR2F, RUVBL2, ATP5PF, ERI2, SESN1, MAP3K4, TOMM6, LRRC59, GTF2E1, INTS12, RTCB, EIF2B1, CPEB3
